# CLPP_KO_GDS4791_541_mouse_heart

Organism: Mus musculus (genes given as human orthologs)
Source: Harmonizome dataset GEO Signatures of Differentially Expressed Genes for Gene Perturbations
Set type: gene perturbation
Association: gene-gene associations by differential expression of gene A following perturbation of gene B
Measurement: gene expression by microarray

Increased expression (211):
ANKRD37 RBP7 APLNR STARD6 UNC50 NGF CRTAC1 PRICKLE2 H3C3 KRTAP15-1 APOB SLC36A1 FKBP7 NUDT6 CYP4A22 DCAF12 PRDM15 WIPI2 BRCA1 UBE2K ZNF585A YKT6 TIGD5 IL15 PRR15
CEP19 IFT70A CCK KCNJ15 DUSP15 DYNC2LI1 SOX13 PHF13 FAM131A NOL9 MSH6 PFKFB1 RPL3L CXCL14 SERPINE1 IL1RN BDNF PPP1R3D ANO10 FAM217B CAPN3 GPHN MYLK4 PSMD11 VEGFC
PHTF2 AOX1 PSMA3 LRP12 CARMIL2 KLHL11 ORMDL1 CHFR EGF RIBC1 CCDC149 DAG1 RASSF9 DSP HIGD1B TMF1 PDP2 RSBN1L TMEM17 SYBU BHLHA9 CMA1 AIPL1 ABCB1 TMOD2
CNTN5 PRKAG3 DXO S100G PPM1D PRCC HACL1 KLHL27 PHKG1 RRAS HSPA1L GALNT18 ABHD14B MAN2A1 MYCT1 GAS6 LOXL1 GDI1 SLC6A1 DGKH SPARC KERA PGAP3 IGSF11 MRPL33
PHACTR3 BEND5 ZC3HC1 GPR22 ABCF2 CLPP LINGO3 KY TRIP13 NHERF4 P2RY2 DBT ABHD3 HEMGN ZDHHC1 SLC22A3 SPDEF FAH MSI1 MRPL46 PAPOLG IGSF5 MYBPC3 NMNAT1 THBS2
EIF2A MYOT SLC46A3 NXT1 KRT222 GJC3 ASPN BEST2 KCNJ10 TBC1D8B MEOX2 KDM4C GCHFR ZDHHC13 TRIM14 KBTBD3 UACA ABRA PLA2G5 ASB5 EHHADH ABHD2 CDH22 AMY2A CKS2
FAT4 SLC60A2 ZCCHC24 ERCC1 TPK1 PHB1 ST13 RELN GFI1 PPP2R2D NAA20 ZDHHC24 ARHGAP19 ADAMTS12 REV1 LPAR6 LRRTM1 TMED2 KLHL1 GHDC SLC6A2 MRAS ZMAT1 ZNF775 MRPS11
CAMLG TEX2 HSPA12B ATRN AMY2B ATP23 SH3RF2 COX5A COQ10B MRPL40 DPF1 MAPK12 SKAP2 SLC17A5 XKR8 LGI1 IL10RB SLC18A3 NEO1 FAM81A RHBDL3 RCHY1 LRFN3 ATP5PF KIF26A
RAI2 FRAT2 TCAIM CHAC2 PPARGC1B KIAA1614 EGLN3 ASCL2 SCN4B CLDN8 AMN1

Decreased expression (268):
ACAA1, ACVR1C, ADCY8, ADIPOQ, ADNP2, AFAP1, AFAP1L1, AHCYL1, AKR1E2, ALB, ALDH18A1, ALDH1L2, ALPK1, AMIGO2, AMN, ANGPTL6, APOA2, APOD, ARHGAP6, ARHGAP9, ASNS, ATF5, AZGP1, BARX2, BCL10,
BCL2L10, BEX3, BHLHE23, BPGM, BRCA2, CBX1, CBX2, CCL2, CD1D, CD274, CDH11, CDH4, CDHR2, CDKN1A, CDO1, CELA3B, CENPM, CFB, CHAC1, CHRNA5, CIAO2A, CLN3, CNN1, COA8, COL10A1,
COL1A1, CPPED1, CSRP2, CXCL10, CXCL13, DDIT3, DDX60, DENND11, DHRS1, DHX9, DKK3, DNPH1, DUSP4, EARS2, EBI3, EFHC1, EGR1, ELP3, EMID1, EMILIN2, ERBIN, ETV3, FAM227A, FASN, FCER1G,
FGF12, FGF21, FLOT1, FMOD, FNDC4, FNIP2, FOXA1, FRRS1, FYTTD1, GALNT12, GARS1, GBP2, GBP4, GBP6, GBP7, GCLM, GDF15, GJD4, GNB3, GNMT, GOLGA3, GPRC5B, GRB7, GSTA5, HAPLN1,
HEXA, HEXD, HK1, HLA-G, HLTF, HMCN1, HOXC13, HPX, IFI35, IFI44, IFIH1, IFIT1B, IFIT2, IFIT3, IGF2, INPP5B, INPPL1, IRF1, IRF7, IRF9, IRGM, KIF18A, KRAS, KRT19, LAD1,
LAMB2, LECT2, LGALS3, LGALS3BP, LGALS9B, LHX6, LILRB4, LRRN4, MAGED2, MAPDA, MAPK6, MLANA, MLIP, MOB3A, MOCS3, MPND, MRPS17, MSRA, MTHFD2, MYC, MYO16, MYO3B, N4BP2L1, NAXE, NLRC5,
NMD3, NME2, NOC4L, NT5DC2, NUPR1, OAS1, OAS2, OASL, PARP10, PAX7, PCBD1, PCYT2, PGBD1, PGK2, PHF11, PHGDH, PLAC8, PLAGL1, PLEK, PLEKHO2, PLPP6, PNMA1, PPM1G, PPP1R15B, PPP2R5A,
PRDX5, PRM3, PRR3, PSMB10, PSMB2, PSMB8, PSMB9, PTH, PTPRC, PTPRT, PYCR1, QPCTL, RALA, RBM4B, RBP4, RSAD2, RTN3, RTP4, S1PR2, SALL3, SARS1, SCARA3, SCD, SCLT1, SEM1,
SERPINA1, SF3B6, SFRP2, SGSH, SKP2, SLAMF1, SLC29A2, SLC38A1, SLC3A2, SLC7A5, SLC7A7, SLC9B1, SLFN13, SLITRK2, SND1, SPRN, SPTLC2, STARD10, STAT1, STX11, STX1B, SYT16, TARS3, TBC1D25, TCEAL8,
TCHHL1, TENM4, THRAP3, THRB, TICRR, TINAG, TMCO5A, TMEM119, TMEM163, TMEM201, TMEM222, TMEM45B, TMEM51, TMPRSS6, TNFSF10, TNFSF11, TPRG1L, TRIB3, TRIM6-TRIM34, TRPA1, TTR, TYRP1, UBA7, UCHL1, UCP1,
UPF1, UPK2, USP18, VCAN, VDAC1, VSIG4, VSIG8, WASHC3, WWP2, YARS1, ZBTB26, ZCCHC7, ZDHHC15, ZFP28, ZMAT5, ZNF226, ZNF341, ZZZ3

Study: GDS4791
Link: http://www.ncbi.nlm.nih.gov/geo/query/acc.cgi?acc=GDS4791
